Gene set: CPC001 PC3 24H-pd 407824-10.0
Species: Homo sapiens
Database: Enrichr library LINCS L1000 Chem Pert
Set type: genes differentially expressed after treatment with a drug or compound
Resource: https://clue.io/

Up-regulated or higher (92):
CRY2, CASP1, P4HA2, DUSP22, EHD1, TRIM13, APOE, ATG9A, LIMCH1, ALDH3A2, ATAD2, PRCP, NPBWR2, RFC5, ENPP1, DMWD, MMP1, TRPM3, AURKA, CCL18, C11orf71, PMPCA, BABAM2, MAIP1, TMEM230,
AP2S1, CDHR1, SDHAF3, SNCA, COPZ1, ARHGAP11A, ACAA2, PMP22, PHKB, GNAT3, ZNF821, EPS8, CYP51A1, EI24, GRID2, RARB, NR2F6, ITGB3, PPP1R14B, CDH3, HLA-DRA, COPS8, BTF3P11, TAF1D, COL1A1,
HSD17B11, ASRGL1, SLC27A3, CCDC25, ARHGEF18, LINC03124, CLEC11A, HNRNPUL2, EMC7, DPT, ERLIN1, C2CD5, CROCC, FAM53C, CERS4, UBE2C, CCL25, ANP32A, DOCK6, APMAP, UBQLN2, ST3GAL6, COPZ2, AOX1, DCAF10,
C1QB, ACTG1, ACTL7A, DCAF11, SYK, PTK2B, COL8A2, FOXC2, DLEC1, DNAH9, ATXN10, DMRT1, ARID5B, CDC14B, TAX1BP1, ADH5, PNLIPRP2

Down-regulated or lower (85):
ACTB ACTR5 ADAM5 ADCY1 AKR7A3 ALOX12 ALOX12B AMD1 ANKHD1 ANKLE2 ANKRD12 ANO10 ANXA3 APPBP2 ARIH2 ARL1 ATP6V1D ATP8B4 BATF BCAR3 BCL6 BLK CCL5 CD320 CD47
CD84 CDC16 CDC42EP3 CDH18 CDKL3 CDKL5 CES3 CHRNA4 CLDN11 COL4A6 COL5A1 COX5B CRK CTNNAL1 CTRL CTSE CYP2C9 DBI DCAKD DCUN1D4 DDOST DDX3X DEGS1 DUSP3 EED
EGFR EHMT1 EIF4EBP1 ELF5 EPS15 FBXW4P1 FOLH1 FUBP1 FXYD3 GABRG2 GAS7 GK GNA11 GNPDA1 GPX7 GUCY1A2 H2AC6 HUS1 IKBKE JMJD6 LSR MAPKAPK2 MPP3 MYL9 NENF
OXCT1 PAFAH1B3 PSME2 RUVBL1 SACK1E SPAG7 STAT5B TRAM2 WASF3 ZC2HC1C
